# Phenytoin (sodium)_CHP-212

Organism: Homo sapiens
Source: Harmonizome dataset Tahoe Therapeutics Tahoe 100M Perturbation Atlas
Set type: drug perturbation
Association: gene-drug perturbation associations by differential expression of gene following drug perturbation
Measurement: gene expression by RNA-seq

Phenytoin (sodium) perturbation in CHP-212 cell line (Tahoe Therapeutics)

Increased expression (100):
DDX1, FMN1, MEIS2, EXT1, LPIN1, NALF1, LSAMP, NRG1, RNF213, MSI2, TRIO, ANTXR1, RPTOR, EEF2, SMAD3, NCOR2, PTEN, KLHL13, THSD4, FRMD4A, SMYD3, FNDC3B, SEPTIN9, ADARB1, MYH9,
RBMS3, MAPK10, MYCN, PRRC2B, VCL, ST6GALNAC3, AKT3, BCAS3, MBNL2, DDX5, IGF1R, NRP1, TLE4, TCF7L2, SLC6A6, ZMIZ1, COL4A2, ARID1B, PRKCE, HIVEP2, CHD9, GBE1, ZNF638, MX2, MED13L,
PRKCA, PDE8A, LRBA, LPP, UNC5C, NFIB, COL18A1, PTPRK, ASAP1, TENM4, SSBP3, TPM1, PSME4, IMMP2L, PARD3, RAD51B, PRKAR1A, RBM20, PSD3, ADAMTS9, SPTBN1, ARHGAP9, HNRNPM, PDE10A, GLI2,
PLEC, HNRNPU, PCBP2, DIP2C, ENAH, RIGI, CDH10, DNAH14, ANKS1A, ZFAND3, CADM1, LRP1B, BCAT1, HNRNPC, HSPA8, ITGB1, ACSL3, CCDC91, CD55, UBAP2L, LRPPRC, TANC1, HNRNPA2B1, GREM2, NFAT5

Decreased expression (100):
IGF2, GAPDH, PTMA, VIM, RPS6, RPL23, RPL34, RPL19, HSPA5, RPS24, RPL35A, RPLP1, TOP2A, RPL31, HSP90B1, RPS3, DCAF7, RPS19, TPT1, FTL, EIF1, SYT1, MAP1B, S100A6, B2M,
RPLP0, ARL6IP1, RPS8, TMSB10, FAM162A, RACK1, HAND2, SCD, RPL35, RPS12, GDF15, PKM, RPS17, RPL12, NUCKS1, RPS13, RPL26, ZNF292, RPS5, RPL18, RPL27, OGA, RPL32, NME2, PABPC1,
RPLP2, LMNA, RPL36, RPL38, RPS11, SLC25A37, TAF1D, GNAS, HSP90AB1, PRR11, CCDC47, IER3, PNRC1, KMT2A, RPS27A, P4HB, PFN1, RIOK3, ZNF654, RPL37A, SRP54, RPL30, NIPBL, MARCKS, ERRFI1,
ASPM, MINDY2, PAFAH1B1, SEPTIN2, IRF2BP2, P4HA1, NUP58, LUM, ARL6IP5, ARF1, LGALS1, RPL13A, CBX3, UBR5, UQCRB, RNF145, UBE2B, SCAF11, RPL8, PCDH9, HMBOX1, RPS14, IPO7, GARS1, FAM13A
